# GSE149468 Fasting-18h Mm SubcutWAT

Organism: Homo sapiens
Source: Enrichr library Diabetes Perturbations GEO 2022
Set type: genes differentially expressed in disease samples or models against controls
Resource: https://appyters.maayanlab.cloud/#/Gene_Expression_T2D_Signatures

Down-regulated or lower (205):
FOXA1, LTF, TMPRSS2, CCR3, DSP, TMEM200A, PROM2, KLHL38, ZSCAN10, MYO18B, CSF3, IRX2, CCBE1, KDF1, CD5L, TSPAN8, LRRC30, AREG, POF1B, FREM1, ADAMTS3, KRT8, TFCP2L1, ATP6V1B1, SLC10A5,
CNN1, EDAR, BTN1A1, HHIPL2, TSPAN1, ATP2C2, NRG1, KERA, LYPD3, CDA, PRKG1, TLR8, CLDN3, ZBED6, TMEM54, ESRP1, KRT15, ABCA13, RERG, SHANK2, PAK6, PROC, SERPINB5, PIEZO2, WFDC2,
WNT7B, TTC22, KRT17, TMEM125, WWC1, DEFB1, FCGBP, NECTIN4, PKP1, CAPN8, SHCBP1L, SLPI, ATP6V0D2, S100A14, KRT14, PAPLN, SLC28A3, TFAP2C, SLC38A4, KLK1, RASEF, ITIH2, ABCC8, PCDHAC2, OIT3,
RAB17, CSN3, UPK2, FXYD3, RGS20, GJB3, LMX1B, MARVELD3, IL17B, SLC5A5, LRRC14B, ANKRD66, COL9A1, MYH2, PLEKHH1, WIPF3, FERMT1, FGF23, ARHGEF38, SLC12A2, ARG1, KCNK1, LCN2, SLC35F3, ARHGAP40,
BNIPL, RPS12, CXCL17, SERINC2, CLDN7, SYNC, ELF5, GIPC2, MSX2, PLET1, FOXI1, KRT7, ZYG11A, RASGEF1C, CDH3, IGSF5, PTN, FGB, S100A9, PRLR, SLC5A8, CDH1, EPN3, UNC79, TNFSF18,
MYH4, CITED1, CLDN4, VTCN1, OPRL1, DNAAF19, FOLR1, TMEM184A, FGG, SLC45A1, MMRN1, CLIC6, SLC44A4, TRIM29, ENTPD3, UPK3A, SCNN1A, BEST1, MAPK13, ACTC1, ELF3, NIPAL4, TFAP2B, S100A8, KCTD4,
CAPSL, MUC16, KLRC3, ACTA2, MLPH, KRT19, MFSD6L, RAB15, KRT18, LAMA1, DPYSL5, KRT23, CBLC, CCDC170, IRX4, LIPH, ETV4, SLC7A2, P2RX2, GRHL2, OVOL2, PGR, EPCAM, BBOX1, WNK2,
ANO9, ESRP2, PLB1, PLCH2, CDC50B, KCNH1, FAM25C, TNK1, CLEC1B, HUNK, SPDEF, SLC5A7, CLEC4D, PERP, MUC15, OVOL1, CLDN8, ERBB3, ASB15, ARG2, PRRG4, MYBPH, KRT5, AQP5, MYCBPAP,
EFCAB12, CGN, MTMR7, EPHA1, COL4A6

Study: GSE149468
